# Transcriptome Uhrf1 Depletion Mutu GSE136609 1

Organism: Homo sapiens
Source: Enrichr library RNAseq Automatic GEO Signatures Human
Set type: genes differentially expressed between conditions of a GEO RNA-seq study

Up-regulated or higher (250):
CTCFL, LTBP4, PLSCR1, HEXIM1, MOV10, SELENBP1, CD248, PIWIL2, RETREG1, CD68, IFIT3, NABP1, MIR9-1HG, SAMD9L, CLDN12, CBX7, IFFO2, KREMEN1, ISG15, HSD17B1, IL6R, CD180, ALPK3, NOTCH4, ADGRG5,
KIAA1671, ITGAL, DHX58, H2AC6, SMIM14, DNAH8, SERPINF1, NFKBIZ, KCNC4, SLC9A8, KIF13B, MNMIP1, DENND3, CFLAR, SCART1, EFR3A, ZNF341, DOCK10, CMPK2, ITGA3, LAX1, RNF213, MFAP4, SPATS2L, CDKN1A,
SLC66A3, FNDC3B, HLA-DPB1, USP4, MS4A7, FOSB, RCAN1, CLCN7, HAVCR2, KCNC3, SYNE3, TSNARE1, TRIM5, PEG10, PCED1A, CTD-2105E13.6, COL5A1, MX1, SERINC5, ZNF75A, ANXA4, LAMA5, PLEK, NIN, CACNA1A,
IFIT2, RAB11FIP1, IRF9, EPG5, KRT8, IFI44, PLEKHB1, IL40, AIM2, FAN1, SAT1, SPTBN1, INPP5J, NEDD9, NLRP4, SP140, STAT3, TTLL9, FERMT2, APOL1, FCGBP, KMO, IL6ST, SIDT1, NOL4L,
HELZ2, WDR11, NRARP, MAP3K8, ITPR2, GCNT2, SLC6A4, ABCA2, PARD3, GREB1, KIR3DL2, SCIMP, IFIT1, GRAMD1B, CYP26A1, SIDT2, GANC, MYRF, HCAR1, CABLES1, EML3, ABCA6, PARP10, NSMF, GBP4,
EIF2AK2, BCAS1, MYO18A, EVI2A, MET, NTNG1, ABAT, SNX9, DENND11, GOLGA8B, TMEM63A, CROCC, SHFL, SP110, VIL1, LPIN3, TMC6, SPOCK2, OAS2, KCNK6, ZEB2, CALHM1, OAS1, BAG3, ZNF788P,
COL9A2, WSB1, ANK1, ITGAD, SLFN5, NSUN4, PABIR2, LAIR1, UBA7, CD3G, SLC23A2, CYRIA, PPP4R1L, UNC13D, SORL1, JAK2, ITGAX, NATD1, IFI27, USP18, RIPOR1, RYR1, S100A4, NIBAN1, TRAF3IP2,
AGRN, MAFF, EVI2B, GATM, CCDC24, IFI44L, TARBP1, ATP6V0A1, MBD3L2, AGPAT4, HGS, HUNK, PLEKHA7, FAM174B, GCNA, SPON2, LIMA1, TGIF1, CTD-3088G3.8, BMP2K, MAPK13, IL27RA, TRIM69, TUBB6, STAT1,
CPT1A, PGGHG, HSPG2, AGO4, AL589743.1, LGALS3BP, A4GALT, DOP1B, JAK3, ENHO, RSAD2, RHEX, INPP4A, ARHGAP31, XAF1, FOSL2, SPRED1, ELK3, TRAF1, GDPD5, RGS9, NKX6-3, RREB1, TGFBR3, TDRD7,
CEL, SLC12A7, TESK2, JPH3, SIGLEC10, IFI35, SFN, GAS7, STAT2, OTOA, RUFY3, ANO9, TRIM22, ACTG2, FAM53A, AVIL, RIGI, ZNF595, IFI6, ATG16L2, ZNF267, PTPRS, GCC2, CCL5, UNC93B1

Down-regulated or lower (250):
AICDA AKAP1 ANLN API5 APLP1 APOLD1 ARFRP1 ARHGAP11A ARID3A ARL15 ARL6IP1 ARLN ATP2A3 ATP6V0E2 AZGP1 BCAS4 BCLAF1 BIRC5 BMP3 BMP7 BRI3BP BUB1B C5orf34 CALB2 CALM1
CCDC117 CCDC163 CCDC34 CCDC6 CCDC69 CCNA2 CCNB2 CCNF CD27 CD79A CD79B CD81 CDCA3 CDCA8 CDK1 CDKN2C CEND1 CENPE CERK CHAMP1 CISD2 CKAP2 CKAP2L CLINT1 CPTP
CREG1 CRTAP CTB-133G6.1 CYFIP2 DCAF12 DCAF16 DCK DEPTOR DERA DESI2 DHFR DIAPH1 DLEU1 DSTN DYNLL2 DYRK2 E2F2 ECE2 ECT2 ELL3 ERI3 ETS1 FAM111A FAM217B FBXO41
FKBP11 FOXO1 FOXO6 G3BP1 GALNT1 GAMT GBE1 GCHFR GDE1 GNB1L GPC1 GPT2 GRAP GSPT2 GTSE1 HACD3 HIPK1 HMGB1 HMGN5 HMMR HRAS HS2ST1 HSPA13 HTR3A IFT27
IGHM IGHV2-70 IGLL5 IGLV6-57 INKA1 IPO7 JCHAIN KCNK12 KCTD7 KDM4A KHDRBS3 KIF20A KIF4A KPNA1 LARP1 LASP1 LBR LMAN1 LMO4 LRP10 MAD2L1 MAGEF1 MAGT1 MANEAL MAP2K2
MARS2 MBD3 MCFD2 MCUB METAP2 MFNG MFSD6 MLLT11 MMACHC MON1A MOSPD2 MPC2 MRPL30 MRS2 MTA3 MTPN MXD3 MZB1 NAA50 NABP2 NDC1 NMU NUCB2 NXPH4 OGFRL1
P4HA2 PABPC4 PAGR1 PARS2 PBX3 PEX5 PHC2 PINK1 PIP4K2B PJA2 PLAC1 POLR3B POLR3H POU2AF1 PRR11 PSRC1 PVRIG RAB3GAP1 RASAL1 RCSD1 REEP5 RFC3 RFXAP RIMS3 RMND5A
RNF144B RNF187 RNF19B RP11-1035H13.3 RPIA RSBN1L RTN3 S1PR2 SAP30L SEC62 SEL1L3 SEPHS1 SERP1 SETD3 SIGMAR1 SLC10A3 SLC1A4 SLC25A12 SLC25A15 SLC39A8 SLC43A1 SLC6A9 SMC4 SMTN SNTA1
SOX12 SPC24 SPC25 SPCS3 SPDL1 SPIN4 SRRD SRSF1 SSX2IP ST6GALNAC4 STAG1 STAU2 STC1 STS SUSD3 SV2A SVIP SYPL1 SYVN1 TAPT1 TBC1D1 TCEA1 TCF3 TGFBR1 THAP12
THY1 TMED4 TMED5 TMEM129 TMEM223 TNFRSF21 TOP2A TPGS2 TPRN TPX2 TRIM8 TSPYL4 TUBB3 TXNDC5 TYSND1 UBE2J1 URM1 USF2 VASN XBP1 YKT6 ZBED4 ZBED8 ZDHHC3 ZMYM4

Study: GSE136609
